Gene list: CPC008 A549 6H-BRD-K77681376-10.0
Species: Homo sapiens
Database: Enrichr library LINCS L1000 Chem Pert
Set type: genes differentially expressed after treatment with a drug or compound
Resource: https://clue.io/

Up-regulated or higher (119):
AAGAB, ADAM17, ADCY9, AFF1, ALDH18A1, ALDH7A1, APOOL, ATOSB, ATP6V0A1, ATXN10, B9D2, BCAR3, BCKDHB, BEX4, CARMIL1, CD44, CEP72, CIB2, CNOT3, CNOT8, COCH, COL4A3, COPZ1, CPSF7, CYP51A1,
DAPK1, DHX38, DLEC1, DMP1, DMWD, DNASE2, DOCK2, DOCK6, DTX2, EID1, EPOR, ERG, FGF14, GPX1, GRK6, HNF4A, HSPA1L, HTR5A, HTT, ID4, IDS, IER3IP1, IFI44L, IFNW1, IFT57,
IGF2R, IGFALS, IL12A, IL17RC, IL22RA1, INPP5B, IPPK, IRF5, ITGA2B, ITGB4, ITPR1, JAK2, JUN, KAZN, KCNH6, KCNQ2, KLHL20, KLHL27, KRT31, KRT4, LAMP2, LASP1, LILRB3, LIMK2, LOC100170939,
LZTS1, MAP4K1, MAPKBP1, NCAPD2, NOS2, NPAS1, NPHP4, NPRL3, NR4A3, NUDT7, OPRPN, PARD3, PATJ, PHC1, PHKB, PKLR, PPFIBP2, PPIA, PRAMEF11, PROM1, PTMA, PTPN21, PTPN22, RENBP, RPAP1,
RRN3, SERPINE1, SHTN1, SLC14A2, SOS2, ST8SIA3, TCF12, TCF3, TG, TGFB2, TM4SF1, TM9SF1, TRPM3, ULK2, UTP14A, YRDC, ZNF468, ZNF512B, ZNF821

Down-regulated or lower (111):
ABCF1, ABHD2, ADCY10, AGRP, ALX3, AMACR, AMDHD2, ANGPTL2, ANKRD10, ANO1, ANO2, APEH, APOM, AQP4, ARHGAP25, ARHGAP33, ARL4D, ASGR2, ASPN, ATXN7L1, B3GALT1, BHLHE40, BLOC1S1, BTG3, CACNB3,
CALM1, CALU, CAMK2B, CASP3, CCN2, CCND3, CCR9, CD63, CD8A, CDC25B, CDC42BPA, CDKN1C, CEP135, CHD3, CHTOP, COL9A2, CREBBP, CROCC, CSF2RA, CSN3, CSPP1, CTRL, CYFIP2, DAP, DDX4,
DEPDC5, DHRS2, DHX34, DKC1, DNAJC4, ECD, EDNRB, EED, EGFR, ELAC1, ERAP1, ESPL1, FANCI, FBXO9, FDFT1, FKBP4, FOXC2, FPR3, G3BP1, GABRA4, GADD45A, GALNT2, GATA1, GDI2, GHITM,
GPR37, HDGFL3, HROB, HSF1, HSPA13, HTATSF1, ICAM3, IGFBP1, JMJD6, KIF14, KLF9, LIPA, LYRM1, NNT, NOSIP, OXA1L, PCM1, PHGDH, PPP1R17, PSPH, PUM2, RAC2, SESN1, SFN, SH3BP5,
SORBS3, SPEN, SPR, STAT3, TIMM9, TMCO1, TNFRSF4, USP14, UTP25, WASHC5, ZNF586
